Organism: Homo sapiens
Source: KnockTF
Method: differential expression after knockdown or knockout of a transcription factor or cofactor; direction is not given

Most changed genes, in the source's order (500):
THSD7B, TEX19, CCNA1, TIPE1, VCAN, SYNGR3, SGK1, SLC6A15, SERPINF1, S100A10, LRRN1, FJX1, CDKN2D, GPR137C, BLVRB, GABRP, CTSC, NPC2, TDRD7, CYYR1, MFAP4, GPX3, DIRAS2, NTM, TMEM100,
PALM2AKAP2, EIF4EBP1, PRRX2, H2AC6, TMEM123, PARM1, SYNDIG1, ITGAV, SLC35F2, C1orf115, IGDCC4, TMEM176A, CDK8, OPTN, IPO4, TRHDE, ITGA6, SESN1, CRH, MAFF, HPDL, KIAA0319, LHX8, ENPP4, NMU,
COL16A1, ZCCHC12, HK2, SAMD13, TRIAP1, DDAH2, FKBP1B, TP53INP2, POLR1G, CACNA2D3, BCL11A, SUSD1, FBXL2, PBX4, METTL25, NCEH1, CYP27B1, LOC401097, COL24A1, ARL5B, DIRAS3, CNTNAP2, TGIF2, NOB1, NID2,
LGALS1, JAM2, ZNF485, CORO2B, TMEM255A, PLXNA2, KRT6A, PCOLCE2, LRIG3, CORO1A, FAM114A1, SMAGP, IQGAP1, SHCBP1, PITX2, NIBAN1, CORO6, PCBP3, DTD2, MIR22HG, PLK2, EXOSC5, ID4, CELF6, MXI1,
IRF9, LRRC55, RSPO4, JDP2, SULT1C4, LUM, CHODL, CXCR4, DPY19L3, PUS1, KCNAB1, PLD5, ADAMTS3, PUS7, TNNT1, FKBP11, MAEA, PMM1, DGAT1, RAB30, CAMK2N1, NUDT11, OXTR, NEK7, KRT16,
TWNK, CBR3, KCNQ5, PCDH8, SHTN1, NR2F2, PDGFRL, CABLES2, TNNI3, MYBBP1A, ELOVL2, SLC22A5, ANO10, DDIT4, PPEF1, JAM3, SECISBP2, MAP1LC3A, SPAG1, PET117, FNDC11, BZW1, RFX5, LIN28B, ENPP2,
GPNMB, UTP20, SELENOM, FHOD1, SCGN, PIGW, CLMP, EPHB1, PRTG, SH2B3, APRT, EGR1, LRRC75A, RAPGEF4, PARD6A, TP53I3, GPRASP1, CEP112, EEF2K, PGM2L1, PMFBP1, POMP, RRAS, RPH3A, BDKRB2,
KICS2, KCNK2, CFAP119, TTC9, STRIP2, PDE2A, EPB41L4A-AS1, ITGB5, SYT2, P2RX5, LBH, DNER, PRMT3, POLR1A, PKN3, DNAJC12, GNG3, TMEM79, AKTIP, TPRG1L, GCA, AMPH, HTR1E, SV2A, INSM1,
NMB, GABRA5, RUSC1, LIN7B, MOB1A, KATNAL1, STAT4, MTM1, CRIP1, SLC17A5, MAK16, PLOD2, CCDC86, LRRC37A4P, PDZD4, CACNB3, GRWD1, SH3BGRL3, CDC73, HS6ST3, TPST1, LYAR, PLD6, PGAP6, CTBS,
FAM111B, CNN1, TGFB1I1, NBL1, NLE1, COL4A1, CLN8, FKTN, MRRF, CENPI, GOLGA7B, SRPX, PALM, FZD3, FLRT3, HDHD2, ZMAT3, PIK3R1, NYAP1, ST8SIA2, MARS2, H1-0, PFAS, MTNR1A, CDKN1C,
THNSL1, CXXC4, LOC375190, WDR12, TIGD3, TAF4B, PSAT1, LYSET, ECI2, RNF11, FAM117A, PIM1, NACAD, ITPKA, DHX37, ZNF706, ZNF823, GNGT1, TANGO2, LRRTM2, KCTD7, CTSD, TCEAL3, NOP14, STK26,
TRIM14, PLEKHA2, CYP1A1, SERTAD4, COL6A3, SLIT2, LYSMD4, HS6ST2, TMEM132C, TMEM178A, KLRG2, U2AF1L4, STMN4, MAFB, RIDA, GCFC2, RHBDD2, KRT5, FKBP7, TCF19, ENC1, WIPF2, HDDC2, INHBE, RPL13P5,
ZNF239, RGL2, NABP1, CDCA7L, GNL3, CASC3, IRF7, H1-4, NAGA, ZNF519, ACACA, TMA16, LRRC58, GABRQ, ZNF260, NEUROD1, CYSTM1, GALNT10, PPRC1, E2F8, AEN, LRRC23, RCL1, ALKBH2, TBC1D4,
ABCE1, RHEBL1, PELI2, RITA1, SNORD89, CEP72, TPBG, ZNF615, ABRACL, ISG20, C8orf48, GNG11, SNHG8, DUSP8, MYO1C, SUSD6, DNAAF9, NEU1, AUNIP, IFT22, WDR47, NR1D2, ZNHIT6, ASL, SLC35A3,
SLITRK1, ZNF513, TULP4, APLNR, SLC20A2, SENP7, TMEM45A, EDEM1, PYCR1, TMEM268, DIXDC1, TAF13, SLC26A11, TNFRSF10B, STK38L, CALM3, H1-2, PIGS, GXYLT1, MXD3, SLC12A8, ADSS1, SLC16A1, KCTD2, PPP1R13B,
DACH1, RPS6KA3, CBS, PHF1, MGAT4B, ATP6V0E2, NEFH, XPR1, MGMT, NHSL3, MCRIP2, CPEB4, ABHD17C, RB1CC1, CEP83, TDG, FABP5, DNALI1, LIN52, UTP15, SCML1, LGTN, BNC2, PAICS, KIF5A,
ADAT2, HDAC11, PHF19, FOXM1, DISP2, ERC2, WASF3, TOMM20, LINC00526, RSAD1, SLC39A10, NTS, RET, SERTAD3, PAQR4, ATP6V1G2, AHRR, SPHKAP, GNAZ, MRPL45, GARIN5A, MRGBP, H1-5, CMPK2, LMTK1,
TCEAL7, POLR3D, PTPRU, STC2, MIR214, NFKBIE, HERC5, SLC2A10, NTRK1, CASP6, ANKRD52, GINM1, ABLIM1, CKAP2L, TMEM127, SRM, NAT10, SLC46A3, GNPDA2, C2orf72, NFIL3, ELAPOR2, MOSPD3, LOC84989, GPS2,
WDR46, APPL1, TTYH2, GABRA3, ABCC10, FRS3, SLC16A10, NDN, APH1B, PALMD, ETV4, GPSM2, MEGF9, GRM8, FAM89A, ITGA4, SHD, TMEM106C, MTHFD1L, COA4, MAN2B2, LMF2, PPP1R15A, STXBP5, ISOC2,
ZFP14, UNG, MIR17HG, TH, CELF5, EBPL, ABHD3, MYD88, ZNF101, ACTL6B, ADA, EMC10, KCNRG, ZDHHC22, P2RX4, UPP1, DKFZP586I1420, CCNF, SHOX2, ACY1, CACFD1, DHX33, BCAR3, DIMT1, SLC41A2

Perturbed factor: MYCN (DataSet_03_186)
